Organism: Homo sapiens
Source: Harmonizome dataset CM4AI KOLF21J CRISPRi Gene Perturbation Atlas
Set type: gene perturbation
Association: gene-gene perturbation associations by differential expression of gene A following perturbation of gene B
Measurement: gene expression by RNA-seq

Increased expression (254):
PLEKHG7, TMEM176B, TXNDC2, TNNI1, WNT3A, ZNF467, TMEM151A, SOX14, NCF1, DUSP15, TMEM191B, OSBPL7, OR52A5, OR8A1, NAPSA, MYO7B, NOTO, SPOCK2, CARD18, SLC5A1, VTN, OR1I1, MS4A4A, GPR55, IGFL3,
MTTP, OR2J3, BMP8B, NUDT18, COPZ2, S100A2, CYP26A1, JCHAIN, SP5, OR2B11, MB21D2, CDRT15, HES2, GAD2, CPB2, KCNE4, TNIP3, ANKRD34A, TNFAIP3, OTUD6A, PTGFR, UBE2U, CYP4F12, MGARP, LCN15,
SLCO1B1, KHDC3L, LEP, CFHR4, LRTM3, IRAG2, UNC93A, YIPF7, RIPK4, PNLIPRP1, SRGN, TAF9B, SLC2A7, APOBEC3H, KLB, TREX2, FYB1, NSG2, CIMAP2, SPMIP9, TEX53, CIMAP1B, H3-7, GLYATL1B, AKR1C8,
STPG3, H2AC1, H2BW1, DIPK1C, TMEM40, DOK7, SPATA22, OR2L2, CFAP45, SLC9A2, APOBEC4, DMBX1, CBLN3, CLIP4, BBS5, PTPRQ, LIPK, ERAS, PRR18, FAM186A, REP15, PRDM7, HSD11B1L, MS4A5, SOAT2,
PNPLA1, LRRC71, ADIG, CCR4, PRR4, MYOT, NDRG1, GRM6, CTRB1, CHRFAM7A, HTR2A, SMIM22, KLK12, CCL25, BAIAP3, THBD, TMEM132D, SLC31A2, SCNN1B, GPR62, PIK3C2G, NTN5, CMPK2, SLC7A4, DDX4,
PLGLB1, PRRX1, GAGE10, CH25H, SCARF1, PKHD1L1, TMED6, HSPA1L, SLC6A13, FAM177B, BPI, WFDC5, WFDC6, CLRN1, ALDH3B1, ZNF541, CST1, SV2B, TNR, OTC, IL19, BTNL9, RANBP3L, BPIFB1, RAB7B,
CNGB1, FKBP1C, GALNT5, C10orf105, LMX1A, ITGAL, MMP13, TAS2R43, IRX5, IRX4, PHOX2A, ZC2HC1B, EIF4E1B, CLEC2B, IRX1, LY6G6C, PSD4, STRC, ANXA1, ADAM21, SPNS3, PARP15, NKX6-2, CD86, SLC25A31,
EFCC1, TRPM1, ASAH2, CLCA4, PLCD4, IL10RA, MYADML2, CYP3A43, ERVV-2, NEUROD2, IFNE, GPR149, KCNA1, FAM151A, DNAI1, STAT5A, P2RX5, CYP46A1, ZNF112, FBXW12, OPRL1, KLHL34, MADD, RNF112, LPAR2,
ASB18, ELOVL2, HCN2, FRS3, APBB3, KIAA1191, USF1, RRP36, IGSF9B, EIPR1, SPMIP6, FGD3, MTFR1, ADCY5, PTGER4, TPH1, IFT20, PRB3, UNC5C, LENG8, MEGF10, RRBP1, RNASEK, PIERCE1, TNS4,
C5orf22, ZNF273, ZNF517, CREBBP, PLA2G7, GTF3C5, LZTS2, TRMT10A, DPP6, GPD2, RIN2, CABIN1, PUS3, CFAP53, PUM3, FNDC3B, ZBED5, GPR137B, RNFT2, TMEM170A, DSTN, LRRC34, SBK2, FAM107B, DNAJB2,
ZFYVE27, RASEF, GORASP1, IRF2BPL

Decreased expression (128):
NPFF, LCN10, ZNF324B, IL2RB, TMC8, NR4A2, TMPRSS5, CLNK, SEMA4F, ANGPTL7, SULT1A2, PTPN7, MT1M, SLITRK3, NALCN, MAGIX, HSPB6, ITK, CAPN11, SLC22A1, LOX, TSSK3, SIX1, BARX1, BTK,
OSGIN1, PARVG, BRINP2, ASMT, NDOR1, PRSS51, ZNF527, CRLF2, TMEM275, TUBB1, CFAP100, HCLS1, KCTD21, SLC14A2, RAD21L1, DNPH1, ARL13A, DEPDC5, ZNF442, AP4B1, ZNF816, RBM14, ORAI2, CDKL2, TBX6,
WASHC1, KLRB1, RITA1, RBM15B, ACTRT3, LRCH4, FNTB, NXN, ZNF200, TASOR2, PIGN, GTF2A1, LIN37, ZNRF2, POLR1H, TPRKB, TTI2, CCDC142, CHD9NB, ADGRF3, DUT, GDPD5, BCO2, MOSPD3, H2BC26,
PTX3, AREL1, MTA1, YIPF4, DIABLO, IFT80, SCLY, FRS2, DHRS11, FAS, VPS11, ADCK5, AFAP1L1, PDE6G, ZNF589, PITHD1, ZNF254, CCDC174, INPP5E, DNASE1L1, TSACC, COX20, EDEM1, CCNT1, SEPSECS,
SORCS3, CCDC124, B4GALNT4, ZNF536, ABHD13, ZSCAN26, MTMR7, RHOT1, SUN1, COTL1, ABHD17B, PSMB6, OVOL2, SPICP3, FBXO48, LRP1B, MGRN1, QTGAL, ZC3H6, TFRC, TSKU, UBE2N, PARD3, ITGA4, ATP13A2,
RIOK3, PTGFRN, TMEFF2

Set: TUT7
